# ACSM4

Organism: Homo sapiens
Source: CM4AI KOLF21J CRISPRi Gene Perturbation Atlas, Harmonizome

Up-regulated genes (193):
COL6A2, SH3TC1, ABI3, GDPD4, POTEI, TAB2, GUCY2D, TCHH, DYDC1, RIMS3, FATE1, IL10RA, CBX8, DDTL, TMEM273, EML5, ENOSF1, FAM25C, CYS1, STING1, RPP21, WDR64, TDRD9, GATA4, CLIC5,
RPL13A, PRDM6, SERPINA10, CTAGE4, C8orf90, DRC1, SYNPO2L, AQP8, NPIPB8, HHATL, IL12A, SLC38A11, SLC9C2, TMUB1, HRH4, TMC2, PLP2, WFDC9, GDF6, SLC37A1, AGT, PDCD1LG2, TMPRSS11A, FAM163A, PNLIPRP2,
CFHR3, RNASE11, MESP2, NPIPA7, ARSF, GARIN1A, FGFBP1, GSTT2, PITX3, MPO, MS4A6E, FBXO3, KCNA2, MS4A8, NOP56, RBM44, CDKN2A, SUSD1, XPNPEP3, METTL2B, HES2, FBP1, PITX2, HNF1A, CCDC198,
POC5, PLXNC1, PNLIPRP1, IRX5, AQP7, C8orf74, CCL15, CGGBP1, NEU1, TRPM2, DUSP1, PRKCA, PGAP2, SLC2A4RG, BAALC, NME3, GBX2, TSSK6, GMEB1, UBQLNL, TAS2R19, THRSP, SEPTIN4, PIH1D2, YIF1B,
PDLIM7, GOLGA7B, SLC6A12, HRCT1, RGPD3, WNT8B, BTBD18, TRPM1, XDH, HPGDS, ARSI, HEPHL1, SPINK4, PCSK2, PRR23A, CDH17, EMP1, ENTHD1, ODF4, GOLGA8M, EFNA2, OR1B1, PLRG1, CYP2D6, ICAM2,
KCNT1, VPS4A, TMEM191B, TM4SF18, PDE1B, CYP2R1, TMPRSS12, NANOS2, DRC5, TRIM55, CYP3A43, LYVE1, BIRC3, ZBTB42, MYF6, NKD2, HSD17B13, PRAM1, FIBIN, GRIA3, NUDT18, CRH, SSR3, RIDA, C1QTNF9B,
NDST4, ECEL1, PNOC, DNAJC19, TMEM190, OCIAD2, KLHDC1, PLA2G6, CEP295, TRIM7, MAPK11, EMCN, TMPRSS15, GOLGA6L7, DCT, LYAR, NPFF, GPR62, OTX1, SHE, AMH, GC, RBX1, CAMK2N2, VSX1,
CHST15, ABCD2, DNAJC10, ADSL, DKC1, NPIPB9, CHRFAM7A, TBX15, ZNF534, FAM151A, NGB, SAMD5, ACSL5, NYX, MZB1, FGF4, NHERF1, STMN4
